Organism: Homo sapiens
Source: Enrichr library LINCS L1000 Chem Pert
Set type: genes differentially expressed after treatment with a drug or compound
Resource: https://clue.io/

Up-regulated or higher (129):
ABHD5, ABR, ACOX3, ACTN2, ADCY2, AGBL2, AGK, AGPAT5, AKAP13, AKAP8L, AKR1D1, APOBEC3A, APOBEC3B, APOC4, APOF, ARID1A, ARID3B, ARIH1, ARMH3, ASGR2, ASRGL1, ATP11B, ATP2C1, ATP9A, B4GALT3,
BLNK, BLOC1S1, BMP10, BRCA2, C1D, C1orf35, C5, CALCRL, CALM1, CBLL1, CCDC25, CCKBR, CCL25, CCND2, CD33, CD7, CDC14B, CDC42SE1, CHCHD7, CLDN15, CLEC4A, CLEC4M, CLPP, COCH, COQ8A,
CUL5, CYP1A2, CYP4A11, CYP51A1, DCTN5, DECR1, DENR, DERA, DHRS12, DHX38, DMTN, DMWD, DNAH3, DRD1, EBP, EDNRB, EPOR, ERG28, FAM184A, FBXL12, FBXO9, FLOT1, FLT1, FRY, FUBP1,
FZD1, GABBR2, GCAT, GLRX, GNAI3, GNAT1, GPATCH8, GPER1, GREM2, HESX1, HNRNPH2, IDH2, JUN, LGI1, LRPAP1, MAP2K3, MPC2, MVB12B, NOL3, NPHP4, NPY, OXA1L, PCK2, PKP3, PLXDC1,
PLXNA1, PODXL, POLR3F, PPP1R14B, PRDM16, RASGRF1, RFPL2, RFX1, RNASEH2A, SIKE1, SLC22A1, SLC30A10, SLC38A6, SNAPC3, SOD2, SORBS3, SPAG7, SPINK2, SPPL2B, SQLE, SRC, SRGN, SSTR3, TBC1D9B, TRIM13,
UBQLN2, VAPB, ZNF132, ZNF862

Down-regulated or lower (72):
ABCA6 ABCF2 ACAA1 ADARB1 ADRA1A AHNAK AKR1B1 AKR1C1 ALX3 ANKRA2 AP1M2 ARHGAP35 ARPC2 ATG9A BBS4 BCLAF1 CA4 CD86 CENPC DDX31 DPP6 DPT DPY19L2P2 DTNA DTNB
EML3 EPS8 FASTKD5 FKBP4 FOXN3 GTF3C2 HAVCR1 HDAC6 HEBP1 HFE HLA-DMA HLTF HOXA11 HSPG2 IGFBP1 IGFBP2 IGHM IL16 INTS3 ITGA2B ITGB4 ITSN1 KCNA2 KCNJ12 KDM6A
KNOP1 L1CAM LAMB4 LHX2 LINC01565 LMX1B NPBWR2 NRG1 PEA15 PFDN6 PLEKHH3 PMP22 PPAN RARB RFC5 RPL39L RUVBL1 SH3BP5 SPDL1 TBC1D1 YIF1B ZCCHC24

Gene set: CPC006 RMGI 6H-tyrphostin ag 1478-56.78
